Organism: Homo sapiens
Source: Harmonizome dataset Carcinogenome Chemical Perturbation Carcinogenicity Signatures
Set type: small molecule perturbation
Association: gene-small molecule perturbation associations by differential expression of gene following small molecule perturbation
Measurement: gene expression by L1000 assay

Increased expression (60):
DDIT4, HSPA1A, HMOX1, P4HTM, BAG3, KLHL21, ABHD4, MAP7, TRIB3, TXNRD1, HSPA1B, CCP110, DNAJB1, ABCC5, GPATCH8, PAF1, BACE2, CLPX, LPAR2, FOSL1, SQSTM1, DNAJB2, PRKCH, ABCB6, ABL1,
MTHFD2, CSK, PPP1R13B, EIF4EBP1, ARCN1, CNPY3, NOSIP, GCLM, FKBP14, PCDHB16, CYCS, DIPK1A, HSPA6, RXYLT1, PCK2, LCN2, SNX19, BLMH, EGF, NUDT9, ZW10, TRIM16, MAN2B2, AARS1, ZNF862,
ANKRD10, MYC, MLF1, TREM1, ZDHHC18, PPIE, IKZF1, HSPA1L, SYNE2, NAIP

Decreased expression (40):
- ST6GALNAC2 (ST6 N-acetylgalactosaminide alpha-2,6-sialyltransferase 2)
- PSRC1 (proline and serine rich coiled-coil 1)
- OXA1L (OXA1L mitochondrial inner membrane insertase)
- CCNB2 (cyclin B2)
- TARBP1 (tRNA guanosine 2 -O-methyltransferase TARBP1)
- GTPBP8 (GTP binding protein 8)
- HSD17B11 (hydroxysteroid 17-beta dehydrogenase 11)
- NGRN (neugrin, neurite outgrowth associated)
- AURKB (aurora kinase B)
- EDN1 (endothelin 1)
- CDC20 (cell division cycle 20)
- TXNDC9 (thioredoxin domain containing 9)
- MAP4K4 (mitogen-activated protein kinase kinase kinase kinase 4)
- NFKBIA (NFKB inhibitor alpha)
- DHRS7 (dehydrogenase/reductase 7)
- PLEKHJ1 (pleckstrin homology domain containing J1)
- CHMP4B (charged multivesicular body protein 4B)
- DNMT1 (DNA methyltransferase 1)
- ZNF586 (zinc finger protein 586)
- TM9SF3 (transmembrane 9 superfamily member 3)
- ZMIZ1 (zinc finger MIZ-type containing 1)
- KDM3A (lysine demethylase 3A)
- ISOC1 (isochorismatase domain containing 1)
- MRPL35 (mitochondrial ribosomal protein L35)
- GRWD1 (glutamate rich WD repeat containing 1)
- THAP11 (THAP domain containing 11)
- LOC124907782 (dual specificity protein phosphatase 22)
- EIF5 (eukaryotic translation initiation factor 5)
- NHEJ1 (non-homologous end joining factor 1)
- TAF5 (TATA-box binding protein associated factor 5)
- DNAJA3 (DnaJ heat shock protein family (Hsp40) member A3)
- GMNN (geminin DNA replication inhibitor)
- SLC6A13 (solute carrier family 6 member 13)
- COPS7B (COP9 signalosome subunit 7B)
- MAPK13 (mitogen-activated protein kinase 13)
- VPREB3 (V-set pre-B cell surrogate light chain 3)
- HMG20B (high mobility group 20B)
- DPYS (dihydropyrimidinase)
- FCHSD2 (FCH and double SH3 domains 2)
- HPX (hemopexin)

Gene set: CRCGN014_HEPG2_3H:I17
2-methyl-4-oxo-3-(2-propynyl)-2-cyclopenten-1-yl 2,2-dimethyl-3-(2-methyl-1-propenyl)cyclopropanecarboxylate 21.18 um perturbation at 3 h in HEPG2 (Carcinogenome)
